BLOC1S3
Homo sapiens, CM4AI KOLF21J CRISPRi Gene Perturbation Atlas, Harmonizome

Up-regulated genes (248):
OR2A12, AMH, SOX7, P2RY6, KIF2A, HS3ST6, ZNF750, C19orf38, SPINK13, B3GNT8, GDF5, NGEF, GPRC5A, DDX53, LNX1, HIC1, RFXANK, HES4, APOBEC1, WDR3, CIROP, TPPP, SERPINA5, HCRTR1, PNOC,
SMURF1, RNASE1, CATSPER3, CXCL13, ROBO4, CACNG2, LIMS3, GOLGA6L4, ZAN, OR14A16, RNF6, ROM1, PSMA8, ERVFRD-1, COPZ2, CSTA, GAL3ST2, LY6H, DNAAF1, ADTRP, IP6K3, SLC22A13, STRIP1, RBMS1, CACNA2D4,
FAM24B, SIDT1, GNGT2, EIF4E1B, IRF6, TMOD1, TRPC6, RASL11A, LGALS3BP, SLC10A6, PCDH19, PRPSAP1, GBP4, ENPP6, C17orf107, SUN2, ZNF285, FGR, CIMIP2C, USH1G, MUCL3, PSMD9, CDHR4, PF4V1, POU2F3,
CYS1, ZNF175, FBXO43, SHPK, SAMD10, SLC49A3, DKK4, UBXN10, PTGDS, CH25H, FAM120AOS, HGD, SPAM1, GJA4, NTRK1, P2RY2, EPCIP, SALL1, NR2F1, IGFBP7, MAB21L3, SLC38A8, GIP, CXCL6, PCDHB11,
CBFA2T3, PDYN, KASH5, ADGRD1, BTN3A3, CBX1, TCN1, ABCA8, LRPAP1, HMX2, USP37, PLGLB1, HSD17B11, SLC30A2, C6orf52, DNAJC5B, CD7, DUOX2, POU3F2, POP1, IL2RB, GBX1, ASCL5, FAM171A1, PIWIL2,
ORM2, ELOA, KLHDC1, CYBB, LTC4S, NFE2, CCNO, ZC3H12D, COPA, FXYD2, GJB6, SYNGR1, CERS3, ERVV-2, GNAI1, MISP3, SULT6B1, ROPN1B, WNT4, C6orf132, GUCY2F, ADAMTS1, C5AR1, KCNK2, ARHGAP24,
ITGBL1, CIITA, BMP2, CARD9, SFTPB, LY6G6C, CHD5, DYNC1I2, ETAA1, CFAP157, DMRT1, CLNK, LHX5, ST8SIA4, SPINK14, DCAF4L1, GALNTL5, CCNA1, MMS19, PNLDC1, SMIM12, ZNF398, GLOD5, CISH, TMEM45B,
MEIKIN, NAALADL1, TGS1, ASB12, NEU4, ZPLD1, DNAH8, GDPD3, CDHR5, MTMR11, TRPM1, SPINK6, FOXN4, ANKRD7, PIGT, ASIC3, POGLUT2, GOLGA8K, WDR87, SYT15, MSRB1, CCDC27, PTX3, NCBP3, BFSP2,
SLC39A9, GBX2, THRAP3, MSX1, SF1, ISX, SMPD4, FGF22, B9D2, C3AR1, ST6GALNAC2, ACP7, ACSS1, H2BK1, FOSB, C16orf86, VSX2, ZNF691, FAM133B, DNAH2, TNRC6A, ZFP57, B3GALT4, APOBEC4, HLX,
SGO2, CDKN1C, ACOT1, GAST, ITIH4, TLE6, HBZ, LOC124900192, KLRK1, TMEM95, SLC25A31, OR51A4, RTCB, FGFBP2, NRSN1, UGP2, COX5A, SORBS2, SOSTDC1, EIF5A2, TSPAN1, LRRIQ4, TNFRSF9
